# Perturb_8669_KD_CSL_SRP115628

Organism: Homo sapiens
Source: Harmonizome dataset PerturbAtlas Signatures of Differentially Expressed Genes for Gene Perturbations
Set type: gene perturbation
Association: gene-gene perturbation associations by differential expression of gene A following perturbation of gene B
Measurement: gene expression by RNA-seq

KD perturbation targeting CSL in HKC cell line (Study accession: SRP115628) (PerturbAtlas)

Increased expression (100):
NPEPPS MX1 FERMT1 TPM1 TGFBR2 PCDH1 TNFAIP3 TGFBI CCN2 LAMC2 TM4SF1 CDKN1A HEPHL1 FN1 WNT5A LOXL2 HMGA2 SPARC IFI27 ENC1 MACC1 ABCA1 UGCG TUFT1 DCBLD2
SOX4 SEMA3C SRPX IGF1R DYSF CCND1 TSPAN1 THBS1 TAPBP C1orf74 MCFD2 CEMIP2 L1CAM TACSTD2 INHBA COL4A1 PLAUR PTPRK IFIT3 IFIT1 CLDN1 CLDN4 IRF6 FOSL2 GBP3
ITGA2 ITGB6 LRP1 IL1B KRT6B DSC2 SYNPO EMP1 TMSB4X ABL2 HSPG2 CTSC CD24 LYPD3 ITGA5 IGF2R LPCAT2 NACC2 SH3KBP1 MAP1B ADAM19 KRT34 NOTCH2 TUBA1A FAM222B
HEG1 FSTL1 COL22A1 TNFRSF10B CD82 MAPK8IP3 SVIL TGM2 ANXA6 ANGPTL4 MMP15 MMP2 MMP9 MT1E UBE2L6 PLAT TMEM132A KRT7 TMCC3 ZNFX1 PEDS1 PMEPA1 TIMP3 SEMA7A GPRC5A

Decreased expression (100):
SPAG5, ADAMTSL1, BIRC5, ARHGAP11A, FANCD2, CDC45, NUDT4, NME1, CCNB2, RBPJ, IMPA2, BUB1B, KIF20A, SHCBP1, CEP55, CFAP263, BRI3BP, GMNN, KIF2C, BRCA1, BRCA2, KIF23, PLK4, POLQ, KITLG,
EXO1, SH2B3, GINS2, GINS4, TRIP13, SMC2, SPC24, HJURP, TTK, NDC80, WDR62, ORC1, NARS2, CENPA, ASF1B, SACK1D, SLC6A6, ECT2, MCM10, ESPL1, CDC6, TNFSF13B, CDK1, GPATCH4, TONSL,
CKS1B, CDCA8, MAD2L1, MRPL10, CLSPN, BUB1, FOXE1, ATRX, DIAPH3, ATAD2, TMEM203, CDCA5, CDCA7, CDCA3, DLGAP5, PIMREG, SKA1, SKA3, TFAP4, RFC2, TYMS, KNTC1, FAM111B, CDCA2, FEN1,
TROAP, NCAPG, KIF18B, ERCC6L, CKAP2L, HMMR, KIF14, KIF11, RHOG, CENPH, CENPW, NCAPH, TFAM, NUF2, PBK, KNL1, GTSE1, ZNF367, PTPRZ1, WDHD1, AURKB, KIF4A, WDR76, ZWINT, MELK
